Oligodendrocyte Gene Module From Cerebral Cortex PMID18849986
Homo sapiens, Enrichr library HDSigDB Human 2021

Study: PMID:18849986
Set type: gene signatures collected for Huntington's disease research
Resource: https://www.hdinhd.org/

Genes (948):
OLIG2 CNTN2 HERC1 GRM7 SGMS1 FECH DOCK1 RAB15 CHD5 CALM2 ZFYVE16 OMG RAB9A MNS1 KALRN DNAH17 CD9 LLGL2 CAPRIN2 SELENOP CAMKV PTPRT FBXL18 SHC3 SORT1
PBX1 SLC12A8 CPSF4 HPCAL4 PDE2A FZD5 DDX54 KCTD2 VPS9D1 TLE4 CD55 TXNIP TMEM258 ENTPD3 WSB1 JAG2 RAP1GAP2 CACNB2 SMARCE1 SPARC PHIP DHCR7 PPP6R1 NGRN CRYAB
EPN2 CCN3 COPS8 CHKA LSS RALYL PHLDB1 RPL13 BRCC3 DENND3 TMEM63A FGD1 FEZ2 SEC11A PLEKHB1 PRDM2 TTC17 MMD ELOVL6 ATRAID OCRL EPB41L2 PPM1B ADRA2C PHLPP1
RFTN1 DUSP26 EDIL3 MYH10 MTDH IVNS1ABP DLG1 WSCD1 FAIM ANXA4 PAM NIPAL3 SHISAL1 SOS2 ASS1 RAB33A PRR7 NIBAN1 TJAP1 GPM6B CSRP1 TTC19 HIP1R SYNGR3 AQP1
MPDZ SOWAHC PTGDS PLPP1 HIPK2 PDIA4 POLR2M SLC48A1 STX3 DCP2 CUX2 CLK1 PICALM ANKFY1 MYO6 MTFR1 RIMBP2 KCTD7 PTPRR H3-5 SHTN1 PCBP4 FRS3 TRAF5 THEMIS2
RNF114 CERS2 CDKN1B PCDHA10 RALY AMPD3 RNH1 ELOVL5 GALNT11 KTN1 CYP2C18 DLGAP4 BHLHE41 ADAM10 GCLC GUCY1A1 LAMP5 HPS5 EFNB3 MPC1 PAN2 MICALL1 YES1 MEF2C TSEN2
CAMK2N1 NDRG4 LANCL1 ZNF24 ADCYAP1 ENC1 GAB4 ATP5MJ PAK3 RBFOX2 SYBU CHRNA6 PATZ1 FGF1 EFHD1 TMEM123 ANP32CP SPTBN1 GJB1 CDKN1C SPOCK1 SEMA4C MAP4K4 MTUS2 PIGP
CTSV SCN3A KIAA1549L USP47 MCAM CHN2 DDX27 FAXDC2 TMC6 RNF13 RPS13 SIRT3 RAPGEF6 MBNL2 GPR37 LMO3 NEO1 H2AC8 BIN1 DLG3 SEMA3B ADCY1 ZBBX PLXNB1 SLC41A3
IST1 WNK1 HPCAL1 SLC25A1 LAMP2 HOPX EXOSC8 MTUS1 NOC3L LDB3 AGA NLGN4X GCOM1 WASHC4 NACAD SEC14L5 LBR MYZAP SPP1 VAMP3 PCSK6 ZBTB5 ARHGEF9 COMMD3 ADO
NEK3 HTATIP2 NPAS2 USP22 ICE2 CDC42EP3 MEIS1 WDR59 CDC42EP1 MN1 CYB5R2 ERMP1 CPPED1 APLP1 SLC12A5 DAPK1 ATAD2B RGS14 STAG2 TMEM158 PCDHA5 HMGB3 ZNF638 LIMCH1 WDR7
KLK6 SIK3 RFC1 PRKCQ MON2 ASIC2 BCR GPSM2 PPFIA4 CRYBG3 UBL3 PRKAR2B BCAS1 GNAL GATAD1 OGFOD3 WHRN QKI PPP2R3A AJAP1 CYFIP2 MBP PIK3C2B PLXNB3 ELF2
COL9A3 FGFR2 AGPAT4 IGFBP6 NHLH2 GAB1 MOBP MAP7 DDR1 ABCC8 PCDHA7 BAZ2B PPP2R1B GARS1 SOX10 HEATR6 TNKS ACTL6A IQGAP1 GNB5 CALM3 PCDHA11 APIP ERI2 DCTD
DLGAP2 PKD2 STXBP3 SRRM1 COA4 MGAT1 HECTD4 LACTB2 TMEM45A PROX1 COX6A1 IGF2R HIP1 ACTN1 FA2H PRKCB MAGT1 UVRAG TBC1D12 GSN CLDND1 ARHGEF10 SUN2 SLC4A1AP ZNF532
PAIP2B TATDN2 PTDSS1 NKRF PKP4 LASP1 DICER1 SEPTIN8 GRM3 N4BP2L2 TRIM2 CADM4 UBXN4 SRSF5 FXR1 AMOTL2 CREB3L2 DIPK1A CDK20 CSNK1A1 DIAPH2 STMN4 OTUD3 TCFL5 GSE1
FBXL2 ARPC2 PTCD3 PEX14 RAP1A CAST GPRC5B PAK2 GOLGA7 RO60 COL5A2 SYS1 SEPTIN7 SHANK2 CHURC1-FNTB LDLRAD4 CACNA1C CETN2 PAXBP1 MYO1B ARL3 LGALS3BP LHPP COL9A2 PSMA6
NDE1 ATG14 ADGRL1 SEL1L2 BRINP1 PCDH9 MYLK KCNJ6 SLC12A2 MED14 RNF123 ID2 SNTB2 PLOD3 CRTC3 WASHC5 NREP ABCA8 RDX TPGS2 PAK6 CELF2 FHOD3 GGCT QDPR
KEAP1 PCDHA3 CD164 POLR2G SUPT4H1 DHDDS CLN5 GAB2 ABHD6 HOMER3 ANXA5 CCNE2 SH3BP4 ANP32A ERBB3 MAP4 CLIC4 CLSTN3 CACFD1 APBB2 EHD3 CALM1 TAX1BP3 LITAF ARHGEF11
SH3GL2 KDM6A CTSL PCDHAC2 TMEM165 TRMT13 CYP2C9 TMOD1 DOCK10 AACS PCDHA13 CASQ1 CTNNA2 SLC31A2 ZZZ3 BUB1B-PAK6 ST18 ALCAM NPY2R GPR162 CCDC28A PACS2 HMG20B H2AC4 TMC7
JPT2 NDUFS7 IFT88 SEPTIN6 DENND5A CNDP2 MAP4K5 GRK5 SH3GL1 TYMS NFASC ZFYVE26 LMBRD1 NUDT10 WDFY3 JAM3 SYPL1 GABBR2 HRH1 TMEM41B ARMCX5 ADIPOR2 ANGPTL2 DUSP10 DDX17
TWF1 SYNGR2 FNTA GRIK2 NEUROD1 CLCN3 GM2A MBD1 ABHD17B LMNA LIPE TMEM87A PSME4 ABCG1 PIR YIF1A SYNE3 RAB40AL PPIP5K1 SEPTIN10 SON CREB5 DOHH ADCY2 COL4A5
MAST1 SPG11 EMC2 DCX VRK2 MYO1D MYOT MAN2A2 TJP2 RASL11B GPR88 TWF2 IRF2 LPAR1 SCMH1 CNR1 EML2 RGS3 SCD CDR2 DPY19L4 CAPN3 DAD1 PDE1C MAN2A1
TXNRD1 PTPRD MSH6 NKX2-2 DAAM2 PCDHA2 RHEB KCNMA1 SGCE FBXW4 MYRF IFT122 GALC SENP3 CBFB SLC20A2 PPIB LAMP1 CHST1 FARP2 RNF44 ITPRID2 ANK3 L1CAM SALL1
TUBA1A BACE1 CACNB3 H3-3A SNX6 KDSR PCDHAC1 WNT10B FABP7 R3HDM1 PKIG HBEGF PAPSS1 KIF3C CHD7 INPP5A MAP6D1 MICAL3 ACSL1 LUC7L3 PFN2 MCRS1 MAL DZIP1 CDR2L
FUT8 RING1 NCOA4 S100PBP CLMN ELOVL1 APOD KCMF1 CERS6 HADHA MVB12B BZW2 FKBP1B SPTB PMP22 RBM22 PTP4A2 DEPTOR INPP1 MPST RASSF2 ARF3 CPQ CALB2 FKBP1A
CLASP2 DST FKBP1C RELN SLC25A16 TMEM144 FRMD4B PTGER3 ADD2 SFRP1 KIAA0930 RAPGEF5 KIAA0513 KIF5B PSEN1 MRM3 TSPAN15 RIMS3 DNAJB2 PLAAT3 RAB11FIP5 TECR SUSD4 PDE4B HDAC1
P2RX7 RBP4 PLP1 SLC11A2 AK2 CHTOP FNBP1 RUNDC3B GNAI1 PPP3CB TALDO1 CCNG1 TGFA FAM171A1 HMGXB4 MPPED2 GREM1 SEPTIN2 HTR2A RAB6B RAB26 INTS13 CTNNA1 PTK2 SPEG
PCDHA9 SLC7A6 ENDOD1 VCAN RHOA CNKSR2 NEK7 CHD1L PADI2 TBCB PCDHA6 ARAP2 DHX30 PAQR4 ATP10B MAN1C1 TCF12 TJP1 SF3B1 NEDD4L HSD11B1 HNRNPM TSPO PDE4A HSPB3
GRHPR SLC16A1 FADS1 FBXO41 ASPA PRORP CITED1 TTLL7 UFL1 ENPP2 KRCC1 OSBPL9 CYP2C19 SREK1 EFCAB11 TIMM8A TCEAL9 ANO3 GARRE1 PKNOX2 STMN2 CAMKK2 MTARC2 LRRC2 AMIGO2
TPPP3 KCNJ2 MYBL1 EGR3 NDRG1 PRMT8 PLCL1 ARPP21 HSD17B12 CDH18 MID1IP1 MRTFB TSFM SEMA6A ANAPC5 PIEZO2 EFS RAI14 RBPJ ASCC1 ENPP4 DHCR24 PRRG1 TPM1 GRIA2
IDS LRP2 MADD ZNF146 KHDRBS2 RETREG1 TMEM185B CLCA4 RGS7 ZFR AP2A2 TMEM268 NLGN4Y MARCKSL1 KCNJ10 LRRC8D PCLO LZTFL1 SYNJ2 BEX2 SERINC5 CYB561 MTR CCP110 CDH19
RASGRP3 HSD17B4 PCDHA8 ABL1 CDH10 TMEM177 HNRNPDL SLC25A13 CDK19 COLGALT2 KMO PPL SIDT1 HMBS LARP6 TMEM59 TNS1 TMED10 RAB40B CYTH1 RNF130 MEF2A PLLP SAMD14 CA2
RHOG BACH2 EVI2B PDE8A CPOX SECISBP2L RHOBTB2 PPP1R8 CHMP3 TM2D1 IGSF3 FNTB USP25 PRKCI COQ3 ABCA2 MEST THBS2 VOPP1 HSPA2 CBR1 DBNDD1 SGK1 HLF CDC14B
MAG NBR1 HACL2 ENTPD6 PDE8B ICA1 TXNDC5 ZCCHC24 TRIP13 SLIT2 RRBP1 MYO18A NOTCH1 FRYL TF INSIG1 SMARCC1 FEZ1 SLC9A6 EFCAB14 CNP GPNMB DYNC1I2 MCFD2 NPC1
TMCO1 POP7 TMEM151B PHF10 KATNA1 NCAM1 TRIM62 SH3GL3 BEGAIN UBE2Q1 DIXDC1 RAB40A ASB6 ANXA11 MARCHF8 KIDINS220 OBSL1 SPOCK3 SLF2 CFLAR ACTA2 GGA2 FPGT CCNA2 EVL
PITPNA SEPTIN4 VEZF1 NUDT3 MITF RNF103-CHMP3 SIRT2 PPM1D ZNF451 ERBIN ZFTA CDK18 MTRR DBNDD2 SMC1A NF2 PPFIBP2 CLSTN1 UGT8 FAM234B PARP1 SEMA4D LIPA SLCO3A1 SNX1
SGK3 CARM1 SUMO3 NUP98 RGS17 CNOT4 NAGPA AKAP12 ARHGAP17 LGR5 PLA2G4C PCDHA1 CDC14C LDLRAP1 IPO13 TRAPPC6A ZNF536 PCDHA4 COCH KIF13B PAQR6 ALG5 KCNB2 DDX10 DAZAP2
COL16A1 EVI2A USH1C PAPOLA RNF103 PLPPR1 SNAP23 PHLPP2 FKBP11 PPIF S100B SLCO1A2 IGFBP4 PIK3IP1 SLC24A3 PSRC1 SORBS2 WIPF1 BCL11A CSTF2T TRAPPC2 RABGEF1 EP300 CALB1 NUDT11
CCND2 CRIP2 EHD1 NPC2 CPM GSS TMEM208 KAT6A TESC ITGB1 MOG RNASE1 PRKCSH ZNF467 SPINT2 C8orf44-SGK3 KDELR2 BEX1 FBXO7 GNG13 GOLGA4 PTHLH IFNGR2
